Organism: Homo sapiens
Source: Enrichr library LINCS L1000 Chem Pert
Set type: genes differentially expressed after treatment with a drug or compound
Resource: https://clue.io/

Up-regulated or higher (107):
ATP6V0A1, NR0B2, MAP3K3, ATP5PF, HEATR1, SPAG7, FBXL12, ENPP1, IFT81, MAPKBP1, DICER1, EPS8L1, MAP2K7, HAVCR1, LHCGR, C11orf71, RBMX, ZNHIT2, TBC1D1, ASB4, LILRB3, WWOX, IDH3B, DPP3, OGT,
NFIB, PATZ1, CIAO3, RETREG2, DCAF11, DTNA, C2orf68, ZNF79, CLU, CHML, ZNF783, CACNG5, ADSS2, RENBP, GOLGA1, OPLAH, FAXDC2, AHNAK, ITCH, HLF, ALDH3B1, TNK2, HLTF, CASP1, ZNF148,
APMAP, CCNC, HUS1, CTRB2, CCND3, PGRMC1, NR0B1, DNAI2, FOXN1, MLNR, MTCL2, ZNHIT6, ADH5, AGO2, FN1, ITGA2, TMPRSS3, HLA-DRA, PRDM2, KCND3, ACAA2, CCHCR1, ITGA5, LOC100508797, ITGA2B,
IL6ST, ATP1B2, GTF2E2, SHTN1, CAPZA2, CSH1, TMEM230, ZNF862, WSB1, DNAH6, LOC644450, DLEC1, CNOT8, CDC14B, CCKBR, B4GALT4, ATG9A, CREB3L1, KARS1, ZNF329, CNNM3, MIIP, CMPK1, PTPRC, EBF2,
HEBP1, RNF128, PAGR1, MOG, NFE2L2, KRIT1, CBLB

Down-regulated or lower (135):
ABHD2 ABR ACOT7 ACSL4 ACTG1 ACTL7A ADAM23 ADAM9 ADGRG2 ADIPOR2 ADM AFG3L2 AHI1 ALG12 APP APPBP2 ARHGAP26 ASMTL ATP6V1D BMP15 BRF1 BSDC1 CA12 CALM1 CCDC28B
CD200 CD44 CD47 CDC37 CENPE CEP57 CEP83 CFLAR CHIC2 CHRNG CKS2 CLXN CNOT7 COG7 COMMD8 COQ8A CREB1 CREM CRIM1 CROCC CRY2 CRYGB CRYGC CTSE CTSG
CTSK CX3CR1 CYLC1 DDAH2 DDR1 DDX28 DDX3X DEFB1 DHRS9 DLG5 DNAI1 DNAJC16 DNM1 DR1 EEIG1 EHD3 ELAVL1 EML3 EYA2 F7 FAM13A FAM13B FAM149B1 FAM153A FAM32A
FANCI FAR2 FBXO11 FGF6 FHL1 FKBP2 FKBPL FOXF1 FPR3 FZD8 G0S2 GABRP GAD1 GRIN1 GRM4 GSK3A GUF1 GYG2 GZMA H2BC14 H3C8 HACL2 HCN4 HIVEP2 HPRT1
IDS IGLV6-57 IL4R INPP5D ITGBL1 JADE2 KAT7 KCNJ5 KHDRBS3 KIR2DL1 LINC00574 MISP NPRL2 NR1I2 NR4A3 NUP93 PCM1 PPIL2 PPP1R7 PRKY PRR15L PRY PTBP2 RABEPK RHOV
SGCB SLC35A1 TCERG1 TCF3 TDRD3 TFDP1 TNFRSF4 TRIB3 TSR3 VAPB

Gene list: CPC008 HT29 6H-mls-0437446.0001-10.0
